Gene list: CPC007 HA1E 6H-ncgc00183371-01-10.0
Species: Homo sapiens
Database: Enrichr library LINCS L1000 Chem Pert
Set type: genes differentially expressed after treatment with a drug or compound
Resource: https://clue.io/

Up-regulated or higher (100):
- AASS (aminoadipate-semialdehyde synthase)
- ABCA4 (ATP binding cassette subfamily A member 4)
- ADAM10 (ADAM metallopeptidase domain 10)
- ADCY2 (adenylate cyclase 2)
- ADH5 (alcohol dehydrogenase 5 (class III), chi polypeptide)
- ADRA2A (adrenoceptor alpha 2A)
- ADRA2B (adrenoceptor alpha 2B)
- ADSL (adenylosuccinate lyase)
- AK2 (adenylate kinase 2)
- AKR1B1 (aldo-keto reductase family 1 member B)
- ANO10 (anoctamin 10)
- AP2S1 (adaptor related protein complex 2 subunit sigma 1)
- APC2 (APC regulator of Wnt signaling pathway 2)
- APEH (acylaminoacyl-peptide hydrolase)
- APOE (apolipoprotein E)
- APOOL (apolipoprotein O like)
- ARL4C (ARF like GTPase 4C)
- ASRGL1 (asparaginase and isoaspartyl peptidase 1)
- ATXN10 (ataxin 10)
- ATXN7L1 (ataxin 7 like 1)
- BEX4 (brain expressed X-linked 4)
- BICC1 (BicC family RNA binding protein 1)
- BIRC2 (baculoviral IAP repeat containing 2)
- BTBD3 (BTB domain containing 3)
- C19orf53 (chromosome 19 open reading frame 53)
- C5 (complement C5)
- CASC3 (CASC3 exon junction complex subunit)
- CASP1 (caspase 1)
- CCDC7 (coiled-coil domain containing 7)
- CCDC81 (coiled-coil domain containing 81)
- CCL25 (C-C motif chemokine ligand 25)
- CD3E (CD3 epsilon subunit of T-cell receptor complex)
- CD40 (CD40 molecule)
- CD47 (CD47 molecule)
- CD55 (CD55 molecule (Cromer blood group))
- CENPS (centromere protein S)
- CEP164 (centrosomal protein 164)
- CEP76 (centrosomal protein 76)
- CETN1 (centrin 1)
- CLDN7 (claudin 7)
- COCH (cochlin)
- CPD (carboxypeptidase D)
- CUL9 (cullin 9)
- CYP2J2 (cytochrome P450 family 2 subfamily J member 2)
- CYP51A1 (cytochrome P450 family 51 subfamily A member 1)
- DAPK1 (death associated protein kinase 1)
- DBP (D-box binding PAR bZIP transcription factor)
- DCAF11 (DDB1 and CUL4 associated factor 11)
- DCK (deoxycytidine kinase)
- DHRS12 (dehydrogenase/reductase 12)
- DMWD (DM1 locus, WD repeat containing)
- DNAJA2 (DnaJ heat shock protein family (Hsp40) member A2)
- DNAJC16 (DnaJ heat shock protein family (Hsp40) member C16)
- DOCK6 (dedicator of cytokinesis 6)
- EDNRB (endothelin receptor type B)
- EPOR (erythropoietin receptor)
- ERAL1 (Era like 12S mitochondrial rRNA chaperone 1)
- ERG (ETS transcription factor ERG)
- FAIM (Fas apoptotic inhibitory molecule)
- FAM135A (family with sequence similarity 135 member A)
- FBXL12 (F-box and leucine rich repeat protein 12)
- FBXL6 (F-box and leucine rich repeat protein 6)
- FLJ42627 (uncharacterized LOC645644)
- GADD45B (growth arrest and DNA damage inducible beta)
- GHR (growth hormone receptor)
- GPC1 (glypican 1)
- GRN (granulin precursor)
- GTF2H3 (general transcription factor IIH subunit 3)
- GYS1 (glycogen synthase 1)
- HNRNPAB (heterogeneous nuclear ribonucleoprotein A/B)
- HNRNPL (heterogeneous nuclear ribonucleoprotein L)
- ITGB3 (integrin subunit beta 3)
- JPT2 (Jupiter microtubule associated homolog 2)
- KAT6A (lysine acetyltransferase 6A)
- MAPKBP1 (mitogen-activated protein kinase binding protein 1)
- MPIG6B (megakaryocyte and platelet inhibitory receptor G6b)
- NKAPD1 (NKAP domain containing 1)
- NR2F6 (nuclear receptor subfamily 2 group F member 6)
- PAX4 (paired box 4)
- PHKA1 (phosphorylase kinase regulatory subunit alpha 1)
- PLCE1 (phospholipase C epsilon 1)
- PNLIPRP2 (pancreatic lipase related protein 2 (gene/pseudogene))
- PPP1R17 (protein phosphatase 1 regulatory subunit 17)
- PSMB8 (proteasome 20S subunit beta 8)
- PTPRF (protein tyrosine phosphatase receptor type F)
- RBM15B (RNA binding motif protein 15B)
- RHOV (ras homolog family member V)
- RNH1 (ribonuclease/angiogenin inhibitor 1)
- SGF29 (SAGA complex associated factor 29)
- SIRT3 (sirtuin 3)
- SNCA (synuclein alpha)
- STIMATE (STIM activating enhancer)
- TCP11L1 (t-complex 11 like 1)
- TLCD3A (TLC domain containing 3A)
- TRIM13 (tripartite motif containing 13)
- UBE2C (ubiquitin conjugating enzyme E2 C)
- USP15 (ubiquitin specific peptidase 15)
- VWA7 (von Willebrand factor A domain containing 7)
- WIPF2 (WAS/WASL interacting protein family member 2)
- ZC3H7B (zinc finger CCCH-type containing 7B)

Down-regulated or lower (60):
- ACTL8 (actin like 8)
- ANK1 (ankyrin 1)
- AOX1 (aldehyde oxidase 1)
- APBB2 (amyloid beta precursor protein binding family B member 2)
- ARHGAP12 (Rho GTPase activating protein 12)
- ARHGEF17 (Rho guanine nucleotide exchange factor 17)
- ARID4B (AT-rich interaction domain 4B)
- ASB1 (ankyrin repeat and SOCS box containing 1)
- ASMT (acetylserotonin O-methyltransferase)
- ATRX (ATRX chromatin remodeler)
- BECN1 (beclin 1)
- CCL5 (C-C motif chemokine ligand 5)
- CD63 (CD63 molecule)
- CHIC2 (cysteine rich hydrophobic domain 2)
- CSNK1G1 (casein kinase 1 gamma 1)
- DDX3X (DEAD-box helicase 3 X-linked)
- DEGS1 (delta 4-desaturase, sphingolipid 1)
- EGFR (epidermal growth factor receptor)
- EHMT1 (euchromatic histone lysine methyltransferase 1)
- EID1 (EP300 interacting inhibitor of differentiation 1)
- GFPT2 (glutamine--fructose-6-phosphate transaminase 2)
- GIPC1 (GIPC PDZ domain containing family member 1)
- GTF2E2 (general transcription factor IIE subunit 2)
- H2AC8 (H2A clustered histone 8)
- HROB (homologous recombination factor with OB-fold)
- ITGB5 (integrin subunit beta 5)
- KERA (keratocan)
- KIAA0753 (KIAA0753)
- KRT31 (keratin 31)
- LAX1 (lymphocyte transmembrane adaptor 1)
- LETM1 (leucine zipper and EF-hand containing transmembrane protein 1)
- LPGAT1 (lysophosphatidylglycerol acyltransferase 1)
- LSR (lipolysis stimulated lipoprotein receptor)
- MAPKAPK2 (MAPK activated protein kinase 2)
- MPP3 (MAGUK p55 scaffold protein 3)
- MTCL1 (microtubule crosslinking factor 1)
- MYO1F (myosin IF)
- NFIB (nuclear factor I B)
- NMT1 (N-myristoyltransferase 1)
- NOX1 (NADPH oxidase 1)
- NPR2 (natriuretic peptide receptor 2)
- NRIP3 (nuclear receptor interacting protein 3)
- NUS1P3 (NUS1 pseudogene 3)
- OLFML2B (olfactomedin like 2B)
- OR7A5 (olfactory receptor family 7 subfamily A member 5)
- PGGT1B (protein geranylgeranyltransferase type I subunit beta)
- PLSCR2 (phospholipid scramblase 2)
- PLSCR4 (phospholipid scramblase 4)
- PRUNE1 (prune exopolyphosphatase 1)
- RECK (reversion inducing cysteine rich protein with kazal motifs)
- RMC1 (regulator of MON1-CCZ1)
- SLC29A1 (solute carrier family 29 member 1 (Augustine blood group))
- STAT5B (signal transducer and activator of transcription 5B)
- TP53BP1 (tumor protein p53 binding protein 1)
- ZNF783 (zinc finger protein 783)
- ZNF787 (zinc finger protein 787)
- ZNF79 (zinc finger protein 79)
- ZNHIT2 (zinc finger HIT-type containing 2)
- ZNHIT3 (zinc finger HIT-type containing 3)
- ZNHIT6 (zinc finger HIT-type containing 6)
